Organism: Homo sapiens
Source: Harmonizome dataset NIBR DRUG-seq U2OS MoA Box Gene Expression Profiles
Set type: drug perturbation
Association: gene-drug perturbation associations by differential expression of gene following drug perturbation
Measurement: gene expression by RNA-seq

Increased expression (15):
PGP, TNNT1, SF3B6, PCBP2, VAPA, GNAS, COPZ1, CENPM, RHOG, VPS28, MYZAP, PRAF2, MYL6, HSPB1, RPL18

Decreased expression (11):
- COQ5 (coenzyme Q5, methyltransferase)
- C6orf47 (chromosome 6 open reading frame 47)
- MAP1B (microtubule associated protein 1B)
- AGAP6 (ArfGAP with GTPase domain, ankyrin repeat and PH domain 6)
- SLC35E1 (solute carrier family 35 member E1)
- PDZD11 (PDZ domain containing 11)
- ARFGAP3 (ARF GTPase activating protein 3)
- UBE2G2 (ubiquitin conjugating enzyme E2 G2)
- C12orf75 (chromosome 12 open reading frame 75)
- CACNA1A (calcium voltage-gated channel subunit alpha1 A)
- RHOQ (ras homolog family member Q)

Gene list: AA-91-WB95_0.1uM
Dose=0.1uM (Novartis)
